# AIP

Organism: Homo sapiens
Source: Harmonizome dataset LINCS L1000 CMAP CRISPR Knockout Consensus Signatures
Set type: gene perturbation
Association: gene-gene associations by differential expression of gene A following perturbation of gene B
Measurement: gene expression by L1000 assay

aryl hydrocarbon receptor interacting protein. The protein encoded by this gene is a receptor for aryl hydrocarbons and a ligand-activated transcription factor. The encoded protein is found in the cytoplasm as part of a multiprotein complex, but upon binding of ligand is transported to the nucleus. This protein can regulate the expression of many xenobiotic metabolizing enzymes. Also, the encoded protein can bind specifically to and inhibit the activity of hepatitis B virus. Three transcript variants encoding different isoforms have been found for this gene. [provided by RefSeq, Dec 2014] (NCBI Entrez Gene Database, 9049)

Increased expression (249):
SRPX, KIF2C, APOD, TGFBI, SERPINF1, TNC, CDC20, DES, PMP22, PDGFC, C3, STK10, BCHE, LSM5, NOTCH2, LGALS1, TGM2, MYH11, REG3A, SFRP1, CST3, AGR2, MGP, PLA2G2A, SYNM,
CD36, PLN, ROBO1, CCL19, GNAS, FRY, MELK, KANK1, SPEN, SLC20A1, MS4A6A, SORBS1, NOTCH2NLA, SMTN, TMEM158, CLU, MAGEA3, FABP4, SRGN, NID1, COL15A1, NCAM1, ARID4B, NIBAN1, EPS8,
ZCCHC24, TFPI, REG1B, AMIGO2, WWTR1, ADAMTS1, ZW10, ACTG2, LIMS1, CD302, KCNMB1, HMG20B, DEFA5, NACC2, SEMA4C, TSPAN7, REG1A, SPON2, SYNGR2, FILIP1L, RAMP1, AQP1, SERPINA3, TGFBR3, PLXNC1,
ADARB1, TGFB1I1, SMC1A, COL4A5, MCUB, CNN1, CCDC47, TSPAN13, ACKR1, SVIL, PRC1, CD93, CD320, MS4A4A, TIMP3, SAMD4A, TBC1D16, QPCT, LMOD1, CPVL, COL6A1, PDZRN3, ANPEP, FASN, G6PD,
XIC, CERK, SPARCL1, PRKAR1A, PLCB1, ADAMDEC1, RNASE1, SDC3, MAGEA12, APOLD1, MOK, TIMP1, RAPSN, LAMA4, COMT, HLA-DPA1, C1orf115, PIP4K2A, PLXNB2, PON2, SLC24A3, PPP1R3C, RUNX3, PRAME, DMD,
DMBT1, STUB1, SLC43A3, GYPC, DHRS2, KCND3, BLTP2, CDH2, AGT, CCL21, LAMC1, ZBTB35, OBSL1, SLC6A8, LDOC1, RAD23B, ATP2B1, LPP, HMBOX1, COL21A1, CTSK, QKI, PDLIM3, RASSF2, MPDZ,
IL1R1, F13A1, IRAG2, KBTBD2, DEFA6, COL6A2, LMO2, TYROBP, KYNU, CFD, TCTA, ITGAV, PCNT, XYLT1, TMX4, USP7, GOLGA8H, PURA, RNH1, KAT2B, GLB1L2, FCER1G, SLC30A1, SEMA3C, TXNDC9,
SH2B3, TMEM255A, AXIN1, ADGRL4, ASPH, PACSIN2, PKD1, MPRIP, ZMIZ1, INPP5A, GNAZ, PFN2, SERPING1, TSPAN4, GNA12, LSS, GREM1, CD99, KCNN2, SERPINE2, SPRY1, PLOD2, TBL1X, HMGCS1, PLXNA1,
AADAC, ERGIC2, FAM114A1, PTTG1, ST3GAL5, PPP2R3A, FYCO1, EFHD2, CD163, SPRY4, PITPNC1, SIDT2, PLTP, CANT1, IGSF3, AVL9, ZFAND6, TRIM9, KANK2, PMEL, EOGT, DPM3, PDPK1, LAMA5, FLNC,
LOC283683, CSF1R, ABCA8, XPNPEP1, TACC3, PDGFD, EHBP1L1, DPYD, DROSHA, S100B, COL6A3, ZEB1, DST, TRPS1, ATP1A2, HS2ST1, NES, TUBG1, EMID1, ZFPM2, SEMA5A, PANK3, DCHS1, RTL8A

Decreased expression (250):
SIRT3, CA2, RGCC, ADM, CCN2, ANXA3, ERAP2, KRT15, IFIT1, KLK10, HSPH1, DMTF1, KLF6, F2RL1, CITED2, H2AC6, IFIT3, BMP2, SPIN1, EPS8L2, AQP3, EPCAM, SLPI, ADD3, TNFSF10,
PUF60, CRABP2, IL1RN, PCYOX1, LGALS13, SCGB1D2, SCGB2A1, ASS1, SDC1, DIPK1A, S100A12, CYP1B1, KRT14, RCBTB2, KLK11, NFATC3, ALOX5AP, TSPAN8, ZBED2, IVNS1ABP, TACSTD2, ATF3, RNF141, SERPINB1, ELF3,
FOLR1, NIP7, KRT17, NPR3, SORBS2, TAF9B, CRABP1, RIDA, ZNF195, SERPINB9, KRT13, YIPF5, GLUL, PAK1, EXOC5, CRCT1, NT5C2, SAMD9, SLC2A3, CHEK1, PTHLH, LTF, TRIM22, NEFM, GTPBP8,
ALDH5A1, BBOX1, KRT16, S100P, HBEGF, INHBA, CCNB1IP1, ESRP1, PLAAT4, IFI44L, RETREG1, CHST15, NUDT21, CDA, EDN1, IFITM1, VSNL1, KLK6, ISG15, MRPL44, CHP1, H2BC5, KRT5, CEACAM1, NTRK2,
MMP12, BCCIP, MZB1, SPINT2, SCEL, PTPRN2, RAB40B, DEFB1, S100A2, CEMIP, CXADR, VNN1, ABHD17B, CLDND1, DTX4, APOBEC3A, KRT6A, EIF2AK2, CRK, CDC37L1, PPBP, EREG, IGLL1, AGTPBP1, MYOF,
PKP1, CTSZ, ALDH3A2, IPO7, BPI, STX3, PGD, PGGHG, LIAS, PAWR, ETS2, YWHAQ, ANOS1, RSAD2, C21orf91, GATC, IFI44, PBX3, WEE1, NCBP2, CASP10, OPHN1, TMEFF1, AKIRIN1, AZU1,
ITGBL1, H2BC9, CES1, EGR2, S100A8, KLF5, RAB11FIP1, PRTN3, SERPINB5, CNN2, SH3YL1, AGTR1, LY6H, MME, SNAP25, DSP, NKX2-1, GABRP, DEFA4, CLDN10, CAPRIN1, YWHAE, S100A7, RPL14, CEACAM8,
RAB14, GCH1, GPX1, SMCO4, ADPRM, LIG4, PMAIP1, CTSV, ISG20, DYRK3, ATXN3, DNAJA1, KCNJ15, TCTN2, PPID, PI3, H1-2, AREG, RMND1, P3H2, CCK, USP25, SCAMP1, NMRK1, HNRNPA0,
ENC1, FKBP14, TMOD3, CHMP1B, CALB1, PPA1, ZNF165, AOPEP, ABLIM1, FGFR3, IL10RB, COL8A1, DNAJA2, MX1, SMIM8, ACOT13, PRSS12, CLC, PPP1R15A, CD52, FBP1, TOX, GLG1, EIF3H, CYP1A1,
CYP4F3, PNMA2, AK4, MAL, SPRR3, ALOX5, CTNNAL1, SCNN1A, THY1, EHF, AZIN1, TALDO1, ST6GALNAC2, DNTT, IER3IP1, TUBB2A, NDRG1, CALCA, COL4A3, MCL1, TSPAN1, NRG1, TRIM16, ANXA11, GOT1

Link: https://ncbi.nlm.nih.gov/gene/9049
